# Levalbuterol

Organism: Homo sapiens
Source: Enrichr library LINCS L1000 Chem Pert Consensus Sigs
Set type: genes differentially expressed after treatment with a drug or compound
Resource: https://maayanlab.cloud/sigcom-lincs/#/Download

Up-regulated or higher (245):
ABCG2, ACOT13, ADA, ADAM28, ADGRG2, AK4, AKR1A1, AKR1B10, AKR1C1, AKR1C2, AKR1C3, ALDH1A1, ALDH1A2, ALDH5A1, ALDOB, ANPEP, ANXA1, ANXA6, AOC1, APOC1, AQP3, ARPP19, ASH2L, ASRGL1, ATF3,
ATP2B1, BAALC, BBOX1, BHLHE41, BLNK, BMP6, BPHL, BRINP3, CBR3, CD52, CDC20, CDH2, CHEK2, CIAO3, CLDN10, CLEC11A, COG7, COTL1, CPT1A, CRIP1, CRLF1, CXCL3, CXCR4, CYBA, CYCS,
CYP26B1, CYP3A5, DAB2, DACH1, DAZAP2, DDHD2, DGKZ, DHTKD1, DIRAS3, DLK1, DNAJC7, DOK5, DPEP1, DUSP2, EBAG9, ECI2, EDN3, EFHD1, EIF4A3, ELF3, EMX2, ERP44, FABP7, FAM107A, FAM171A1,
FAR2, FCGBP, FGFR3, FGFR4, FOXC1, FSCN1, FXYD2, FZD10, GABRB1, GALNT12, GATM, GBA3, GMDS, GNAI1, GNAS, GOLT1B, GPM6A, GPRC5B, GRAMD1C, GRB7, GRIA2, GSDMB, HAT1, HGSNAT, HLA-DQA1,
HMGA1, HMGB3, HMGCS2, HMGN5, HPGD, ID4, IDH2, IGFBP6, IKBKE, IMPA2, INAVA, IPO13, IQCK, ITGB1BP1, ITM2C, KCNJ15, KCNN4, KDSR, KLF4, KLHL27, KRT23, KRT81, KYNU, LLGL2, LRP4,
LYN, MAF, MAL, MAN1A1, MAP2K5, MAP2K6, MAST2, MBD2, MCUR1, MECOM, METRN, MFAP3L, MLF1, MMP12, MMP7, MSLN, MUC16, MUC4, MYCL, MYH11, NASP, NCALD, NDUFA9, NEBL, NEDD9,
NPIPB3, NR2F1, NR4A3, NRCAM, PAH, PAMR1, PAPPA, PAPSS2, PBLD, PBX1, PCCA, PCK1, PCNA, PCSK1N, PDE4B, PDGFRA, PEG3, PGAM1, PHYH, PIPOX, PKM, PLAUR, PLCB1, PLK1, PLPBP,
PODXL, PRKACB, PRKCQ, PROM1, PRPF4, PRSS21, PSD3, PSMD3, PTCH1, PTGER2, PTPRCAP, PTPRD, QPRT, RAB13, RAD23B, RARRES1, RBBP4, RFK, RNF167, SATB2, SCGB2A1, SCNN1A, SCRG1, SEL1L3, SERPINB5,
SERPINB6, SERPINE2, SGK1, SIK1, SLC17A3, SLC1A1, SLC27A2, SLC2A10, SLC3A1, SLC44A4, SLC47A1, SLC4A4, SMAD6, SOSTDC1, SRGN, SST, STEAP1, STOM, SYT17, TAPBP, TARBP1, TCEAL9, TCIM, TDP2, TFPI,
TMEM47, TOX, TPM2, TRAF5, TRAPPC3, TWSG1, UGDH, UGT2B28, UMOD, UPK1B, UQCRC2, USP7, WDR7, WFDC1, WT1, ZDHHC11, ZIC1, ZNF274, ZNF331, ZNF423

Down-regulated or lower (245):
ABLIM3, ACKR1, ACSL1, ACTB, ADGRF5, ADH1B, ADIPOQ, ADIPOR2, AEBP1, AIM2, ALOX5AP, ANGPTL2, ANXA3, APBB2, APOD, AQP1, ARG2, ARHGAP29, ASNS, ASPN, AZGP1, BCAM, BEX1, BIRC3, BNC2,
C1QA, C1QB, C4BPA, CALCA, CALCB, CAVIN1, CCN1, CCNB1, CD163, CD36, CDC34, CEACAM5, CEACAM6, CEACAM8, CELF2, CFD, CHAC1, CIDEC, CILP, CKM, CLC, CLNS1A, CNN3, COL10A1, COL11A1,
COL15A1, COQ8A, COX7C, CPB1, CRISPLD2, CSF2RB, CTH, CTSG, CXCL12, CXCL13, DCN, DDR2, DEFA4, DEPP1, DHCR24, DHCR7, DHDDS, DHRS7, DLC1, DNAJA3, DSE, E2F2, EDRF1, EEF1A2, EIF5A,
ELN, ENAH, EPB41L4B, ERAP1, EXT1, F13A1, FABP4, FBLN1, FEZ1, FGG, FMO2, FOXO1, FST, FSTL1, FUT1, G0S2, GALC, GAPDH, GBP1, GNG12, GSPT2, GSTM3, HK2, HSPA1A, HSPB7,
HSPB8, IKZF1, IL32, IL6ST, IL7R, IRF8, ITGA7, ITGAM, JCHAIN, JMJD6, KCNS3, KCTD12, KDM6A, KIF5B, KPNB1, KRT14, KRT19, LAMP5, LDOC1, LEF1, LGALS3BP, LIMA1, LOX, LPL, LRIG1,
LRRC15, LRRC17, LSM5, LY96, MAGEA4, MAN2A1, MAOA, MB, MCCC2, MCTP1, MED13, MEX3D, MFAP2, MFAP4, MICAL2, MIS18BP1, MKNK2, MLPH, MPZ, MT1M, MXRA7, MYBPC1, NADK, NAMPT, NCAM1,
NDUFS4, NES, NGFR, NID2, NKX2-1, NNMT, NOTCH2, NOTCH2NLA, NXN, ORM1, PAFAH1B1, PCGF3, PDGFC, PDGFRL, PFKM, PGF, PIGG, PLAAT3, PLAC8, PLIN1, PLK2, PLS3, PLXNC1, POGK, POLR1D,
POLR2I, POLR3G, PON3, PPL, PPP4R3A, PPWD1, PRDX2, PRKAR2B, PRSS8, PSAT1, PTP4A3, RALB, RGS5, RHOBTB3, RNASE3, RPL26, RPS17, RRAD, RTN1, S100A12, SC5D, SELENBP1, SELENOW, SERPINB2, SESN1,
SFRP1, SFRP4, SIRT3, SLC39A14, SLC43A3, SLC5A6, SLC6A15, SLC7A1, SMYD3, SORBS3, SOX11, SREK1IP1, SRM, SRPX, STC1, STC2, STUB1, SUPV3L1, SVIL, TAGLN, TCF4, TCN1, TENT5A, TFF3, TGFBI,
THAP11, TIMP3, TLR2, TM4SF1, TNFSF4, TNNC1, TNNI2, TRIB3, TRIM22, TSPAN13, TSPYL5, TTC39A, TTN, USP13, VWF, YY1AP1, ZBED5, ZBTB16, ZCCHC24, ZNF586
